Organism: Rattus norvegicus
Source: Enrichr library DrugMatrix
Set type: genes differentially expressed in rat or human cells and tissues after a compound
Resource: https://ntp.niehs.nih.gov/drugmatrix/

Up-regulated or higher (300):
Abcb11, Abcb6, Abcc2, Abcc3, Acaa1b, Acads, Acox1, Acox2, Acy1, Adamts1, Adh4, Ak3, Akr1a1, Akr1c14, Akr7a3, Alad, Alas1, Amfr, Ang, Aox1, Ap2m1, Apoc1, Apoe, Arg1, As3mt,
Atf3, Atp1b1, Atp5mc1, Azgp1, Bkgd, Bola1, Bola3, Bpnt1, Btg2, Bud23, Bzw1, C1qbp, Calm2, Cavin3, Cbs, Ccdc86, Cdv3l1, Ces1c, CES5, Cfl1, Churc1, Cib2, Cmbl, Coq3, Cox5a,
Cpn1, Cpt2, Creg1, Crym, Ctsl, Cuta, Cxcl9, Cyb5a, Cyp1a2, Cyp2c22, Cyp2c6, Cyp2e1, Cyp3a18, Cyp3a23-3a1, Cyp3a9, Cyp4f6, Cyp7a1, Dars1, Dcxr, Ddc, Dhrs3, Eef2, Eif2s1, Eif2s2, Eif3g,
Eif3h, Eif4a1, Enc1, Enpp2, Ephx1, Ephx2, Esd, Etfb, Exosc4, Exosc5, F5, Fabp1, Fam162a, Fam98a, Fbp1, Fh, Ftcd, Furin, Gadd45a, Gamt, Gars1, Gch1, Gclc, Gclm, Glrx3,
Glyatl2, Gpat4, Gpx3, Grhpr, Grpel1, Gspt1, Gsr, Gsta2, Gstm1, Gsta3, Gstt3, Haao, Herpud1, Hikeshi, Hmgn1, Hmox1, Hprt1, Hsd17b2, Hsd3b7, Hspa8, Hspb8, Hspe1, Ilk, Inmt, Insig2, Ip6k1,
Ipo4, Irak1, Isca2, Itpa, Jade1, Jagn1, Jun, Klf15, Lamp1, Lamtor1, Lgals8, LOC366772, Lrpprc, Ltap1, Map2k5, Marchf6, Mcrip2, Mfsd2a, Mif, Mocs1, Mrpl14, Mrpl17, Mrpl18, Mrps35, Myh9,
Ndufa3, Ndufb7, Nedd8, Nherf1, Nme2, Nomo1, Nop9, Nploc4, Npm1, Nqo1, Nr0b2, Nsun2, Nudt7, Ola1, Osbpl9, Osgin1, P2ry2, Pah, Pck1, Pdlim1, Pfdn2, Pgam1, Pgcka1, Pgk1, Pgrmc1,
Pitpnb, Pitrm1, Pmpca, Pon1, Pop5, Ppcs, Ppif, Ppp4r3a, Prdx1, Prdx2, Prelid1, Psma2, Psma4, Psma5, Psma6, Psmb3, Psmb4, Psmb7, Psmc1, Psmc2, Psmc4, Psmc5, Psmd2, Psmd3, Psmd4,
Psmd5, Psmd9, Psme1, Psme4, Ptcd3, Ptpn21, Pts, Rab11a, Rab5if, Rab6a, Rack1, Rad23b, Ran, Rbbp7, Rbis, Reep6, Retreg1, Retsat, Rexo2, RGD1561181, RGD1563521, RGD1564906, Rpl10, Rpl10a, Rpl29,
Rpl32, Rps11, Rps15, Rps17, Rps19, Rps3a, Rps5, Rps6, Rps8, Rpsa, Rsl1d1, Sar1b, Scamp4, Scarb1, Sdc2, Sds, Selenbp1, Sephs2, Serp1, Serpina3c, Sfpq, Shmt2, Sik1, Slc22a1, Slc22a18,
Slc25a25, Slc25a3, Slc38a2, Slc3a2, Slc48a1, Smpd1, Snrpel1, Snw1, Sod1, Spp2, Srm, Srsf5, Stard10, Stbd1, Stmn1, Sult1e1, Tbce, Tcp1, Tfam, Tfrc, Timm10, Timm13, Timm8a1, Tmed9, Tmem14c,
Tmem150a, Tmem205, Tmem97, Tpsb2, Tpt1, Tsku, Ttn, Tubb4b, Ubqln1, Ugdh, Ugp2, UGT1A6, Ugt2b15, Uqcrh, Urah, Usp14, Vdac2, Vdac3, Wbp1l, Xpo7, Xylb, Yars1, Ybx3, Zfp354a

Down-regulated or lower (300):
A2m, Aadac, Abca8a, Abhd14b, Abtb2, Acad8, Acly, Acsl1, Acsl3, Acss2, Adh1c, Adora3, Adtrp, Agxt2, Akap4, Akr1d1, Alb, Alcam, Aldh3a2, Aldh6a1, Ammecr1l, Ankrd13c, Apcs, Apoa1, Apoa5,
Araf, Arf5, Arhgef19, Asgr2, Asic3, Atp5mc3, Atp6v0b, Avpr1a, Banf1, Bmal1, Bsg, C13h1orf115, C1s, C2, C3, C4bpa, C4bpb, C5h1orf210, C9, Ca3, Canx, Capn15, Carhsp1, Ccdc126, Ccl6,
Cd1d1, Cdc42, Cdc50a, Cdh1, Cdo1, Cebpa, Cela1, Cfi, Chka, Chst10, Clk4, Clpx, Cnppd1, Col18a1, Comt, Cops9, Cp, Cpb2, Cpq, Creld2, Crem, Crot, Csad, Csrp1, Cth,
Ctsc, Ctsf, Cxxc5, Cycs, Cyp2a2, Cyp51, Dab2ip, Dapk1, Depp1, Dexi, Dgat2, Dhtkd1, Dio1, Dmgdh, Dnase1l3, Dpyd, Dpys, Dram2, Dstn, Dusp11, Echdc2, Echs1, Eef1b2, Ei24, Ethe1,
F10, Fabp7, Fads1, Fads2, Fahd2a, Fasn, Fcna, Fetub, Fgb, Fgf9, Fmo1, Fmo3, Fndc3a, Fth1, G0s2, G3bp2, G6pc1, Gbe1, Gc, Gchfr, Gck, Gckr, Gdi2, Ghdc, Gk,
Gldc, Glod5, Glul, Gnmt, Gstp1, Hacl1, Hadh, Hao2, Havcr1, Helz2, Hmga2, Hp, Hrg, Hsd17b6, HSD3B, Hspa5, Htra1, Ibsp, Icam1, Inhbe, Itih3, Itih4, Ivd, Kcna2, Khk,
Pnp, Kynu, Lage3, Lamp2, Lamtor2, Laptm4b, Lcat, Ldha, Ldhal1, Lhpp, Lias, Lman1, LOC120101643, LOC679725, Lrp1, Mal2, Mbl1, Mcee, Mdh2, Mgat4b, Mgst1, Mmp2, Mpc1, Mpnd, Mrpl16,
Mrps12, Mrps5, Msmo1, Msrb1, Mtarc1, Mtch2, Ndufa5, Ndufb11, Ndufb8, Nfib, Nipsnap1, Nipsnap3a, Nit2, Nlgn2, Nnt, Nptxr, Nr1h4, Nrep, Nt5e, Nupr1, Oaf, Otc, P4hb, Pdia4, Pecr,
Pemt, Perp, Pfdn1, Pfkfb1, Pgap6, Pgrmc2, Pigr, Pkdcc, Pkig, Pklr, Plg, Pmvk, Pnrc1, Pc, Popdc2, Ppp1r3c, Prdx4, Prkd3, Proc, Prodh2, Prph, Pttg1ip, Pxmp2, Rab29, Rab38,
Rarres2, Rbp1, Rdh11, RGD1309362, RGD1565157, Rida, Rnase4, Rnf128, Rnf19a, Rnf8, Rnls, Rpl23, Rps20, Sc5d, Scp2, Sdhb, Sec22b, Selenof, Selenop, Serpina10, Serpina11, Serpina3m, Serpina3n, Serpind1, Serping1,
Serpini2, Sert1, Sigmar1, Slc19a2, Slc22a7, Slc25a30, Slc34a2, Slc37a4, Slc40a1, Slc6a13, Slco1a1, Smad5, Smim14, Srd5a1, Ssr2, St3gal6, Stac3, Stat3, Sub1, Sult1a1, SULT1C1, Tacr1, Tagln2, Taldo1, Tbca,
Tcea3, Tgoln2, Tm4sf4, Tmbim6, Tmed2, Tmem176a, Tmem256, Tnfrsf9, Tram1, Tsc22d1, Tsen34, Tspan12, Tst, Ttc13, Txndc15, Tyrobp, Upb1, Uqcrc2, Vegfa, Vkorc1, Vps51, Vtn, Wfdc2, Yipf1, Zfand6

Gene list: Cinnarizine-750 mg/kg in CMC-Rat-Liver-1d
